CPC017 MCF7 24H-ys-035 hydrochloride-10.0
Homo sapiens, Enrichr library LINCS L1000 Chem Pert

Set type: genes differentially expressed after treatment with a drug or compound
Resource: https://clue.io/

Up-regulated or higher (15):
CACNA1I, PGGT1B, DPF2, RAD50, BMP15, TGFB1, DR1, GM2A, GRM1, CCND2, PAGR1, CPNE6, PDPK1, CCKBR, TM4SF1

Down-regulated or lower (12):
- ABR (ABR activator of RhoGEF and GTPase)
- ACTL7A (actin like 7A)
- AGL (amylo-alpha-1,6-glucosidase and 4-alpha-glucanotransferase)
- ALMS1 (ALMS1 centrosome and basal body associated protein)
- ALPG (alkaline phosphatase, germ cell)
- AP1S2 (adaptor related protein complex 1 subunit sigma 2)
- ARHGAP33 (Rho GTPase activating protein 33)
- CASP1 (caspase 1)
- CDK16 (cyclin dependent kinase 16)
- FAM120A (family with sequence similarity 120 member A)
- HBB (hemoglobin subunit beta)
- ITGA8 (integrin subunit alpha 8)
